Organism: Homo sapiens
Source: CM4AI KOLF21J CRISPRi Gene Perturbation Atlas, Harmonizome

Up-regulated genes (243):
ABCA8, ABHD5, ACTL10, ADAMTSL5, ADGRA1, AKR7L, ANXA8, APOD, APOH, ARF6, ASZ1, ATOSB, ATP7A, BANF2, BFSP2, BLNK, C2CD4A, C3orf70, C7orf33, C7orf57, CACNG1, CAPN15, CCDC17, CCDC9B, CCL5,
CCNI2, CDH10, CGA, CHRNB4, CIDEC, CIMAP1B, CIMIP4, CLCF1, CLDN9, CLEC18B, CMA1, CNKSR2, CNTF, CNTFR, CPA3, CPLX3, CTAGE9, CTRC, CTXN2, CYP4B1, DAPP1, DBH, DDI1, DDX54, DDX56,
DEFB124, DGKZ, DMRTA1, EEIG1, EFCAB9, ENTPD3, EPHA10, EXOC1L, EXOSC6, FAM124B, FBXL20, FBXO47, FBXO48, FCRL2, FIBIN, FOLH1, FOXC1, FOXD1, FSCN2, GABRA6, GDNF, GJA1, GJC2, GLP2R, GLRX,
GMIP, GPR21, GPR61, GPR83, GPR85, GPX2, GSPT2, GSTZ1, GZMM, H1-5, H2BW1, HARBI1, HBA1, HBE1, HEPN1, HRCT1, IBA57, IL10RA, IL17REL, INTS3, IQCF3, IRX1, ISLR, ISM1, ITFG1,
ITGAM, ITGB2, IYD, KANK1, KCNA1, KEL, KLRF1, KRT72, LAMB4, LARS1, LCN1, LCNL1, LGALS12, LGALS2, LIMS3, LOC107986837, LOC124902436, LOC124906010, LPO, LUM, LYZ, MAB21L1, MAGEA3, MAPRE3, MEGF9,
MGA, MON1B, MRPL21, MS4A15, MYL12B, MYOZ2, MYPN, NDRG2, NLRP3, NOTUM, NPHS2, NPY2R, NRGN, NT5C1A, OAS2, OLAH, OR1C1, OR2B6, OR4N2, OR52E5, OR5H2, OSGIN1, P2RY13, PADI6, PAK3,
PAPSS2, PAX2, PDCD1, PDHA2, PDIA2, PIK3R6, PLEK2, PLVAP, PMCH, POTEI, PPP1R3G, PPRC1, PRDM13, PRR16, PRR18, PRR4, PRSS57, RAB11FIP4, RAB40AL, RBM8A, RFC3, RFPL2, RGS11, RGS8, RHCG,
RIC8B, RMDN3, RNASE9, RSAD2, SCIN, SCN10A, SCN2B, SDR16C5, SDR9C7, SERPINA10, SHCBP1L, SHISA8, SIGLEC9, SIK1, SLC25A30, SLC5A7, SMCO1, SMUG1, SPDYE8, SPINK13, SPINK14, SPINK9, SPMIP7, SRPX2, STXBP6,
SYF2, SYNCRIP, SYT14, TACR2, TBC1D26, TBC1D31, TBX10, TBXT, TCERG1, TDO2, TEX14, THEMIS, THRSP, TIGD3, TIGIT, TM7SF2, TMEM212, TMIGD1, TMPRSS6, TNFRSF14, TPBGL, TRAPPC5, TRIO, TSC22D2, TSPAN8,
TTC16, TUBB1, TWNK, UNC13D, USP26, VSX2, WDR38, WNK1, WNT4, XAF1, XCR1, ZDHHC3, ZNF205, ZNF257, ZNF593OS, ZNF662, ZNF700, ZNF730

Silenced gene: JUP
